# PPP2CB

Organism: Homo sapiens
Source: Harmonizome dataset CM4AI KOLF21J CRISPRi Gene Perturbation Atlas
Set type: gene perturbation
Association: gene-gene perturbation associations by differential expression of gene A following perturbation of gene B
Measurement: gene expression by RNA-seq

protein phosphatase 2, catalytic subunit, beta isozyme. This gene encodes the phosphatase 2A catalytic subunit. Protein phosphatase 2A is one of the four major Ser/Thr phosphatases, and it is implicated in the negative control of cell growth and division. It consists of a common heteromeric core enzyme, which is composed of a catalytic subunit and a constant regulatory subunit, that associates with a variety of regulatory subunits. This gene encodes a beta isoform of the catalytic subunit. [provided by RefSeq, Mar 2010] (NCBI Entrez Gene Database, 5516)

Increased expression (250):
TMC2, EBF2, NANOS3, OPRK1, TPTE, TIGD6, TMEM61, GJD3, SAMD14, TMEM196, KIAA2012, SLC6A2, SLC26A3, SPX, SPAG6, DRP2, SUSD2, MYOM2, WFDC13, ARSI, NLRP9, MEIOB, NELL1, LOC122539214, LRRC8C-DT,
LRRC26, SPMIP9, TEKTIP1, H2AP, SLC2A7, CCDC196, TWIST2, RAMACL, PRRT1B, GJB3, OR2AG2, SKOR2, SLC15A5, VSTM2A, RRAD, TLE6, HCRTR1, FGL2, NRTN, H4C6, CD160, PCDHB6, UNC13C, ECEL1, CTXND1,
ARHGAP36, MANSC4, LRG1, PTGER4, TDRD9, TNS3, MOGAT3, LRTM3, SELP, F2, SYCE3, SHD, GUCY2F, SPMIP8, OPRL1, TNFSF10, FLI1, DUSP13B, FHL5, TRPV5, AADACL3, LGI1, PPBP, GPRASP3, MROH5,
HNF1B, LRRC71, OR10AG1, TIMD4, JAML, ABHD15, SCART1, SPDYC, SDR16C5, ARMCX5-GPRASP2, CCDC163, SMIM36, H3-5, LOC124905976, ANO3, LMNTD2, INTS6L, METTL27, GPR37L1, ARHGEF38, CFAP206, RNF113B, FPR1, TSSK4, ENPP6,
HTR6, IHO1, FAM167B, SLC26A4, PEAK3, HPCAL4, CFAP276, TMEM229A, HSPB6, MIP, IAPP, CBY2, BHLHA9, GSTT4, SIM2, POLR2J2, ITK, HEATR9, PTK6, CARD6, RSPH10B2, S100A14, DXO, SCT, MAB21L1,
ENTPD2, LYL1, C20orf144, ZNF596, EPHA10, EFCAB3, GP2, ZMYND10, GABRD, CPO, DUSP26, PCDHGB4, FNDC1, CCL25, ABCG8, FAM209A, IGFBP7, ITGB3, ANKRD55, ANKRD53, SPRYD7, ADCY4, GBX1, WNT4, ACSS1,
CXorf58, STRC, MB, FCER1A, OR52N1, TYR, EFCAB12, TPPP2, ITGAL, SCNN1B, GSTA1, CDH17, TPTE2, INSM1, MYLK2, LGALS14, MYADML2, GSDMA, DDX4, TPH1, ATAD3C, REM2, OR14A2, CHRNB3, SPAG8,
POPDC2, TP53INP2, OR6J1, GALNT9, SGCG, ZC3H11B, TMEM52B, PCDHGA12, TMEM215, OVCH2, FOXP3, LCP2, ANKRD2, RASSF6, CPLX1, LANCL3, CLCNKA, OVCH1, BANF2, PF4V1, ALDH1A2, CTIF, LRTM1, ANPEP, ZNF160,
SDCBP2, THSD4, PTGES3, SEC14L5, EFNB1, F8, MAN2A1, LCMT2, AGER, PHB1, OSGIN2, BNIPL, SERPINF1, PITX3, SIRT1, RAD9A, PLCL1, ANP32E, C17orf75, SSR4, NKD2, ADRA1D, GDPGP1, MBTPS2, ANKLE2,
NCBP2AS2, PCDHGB6, MSH6, TRMT2B, MLST8, WDR48, SLC7A5, SND1, TANGO6, FILIP1L, CCT3, ZDHHC19, CCDC149, GRHPR, PPM1B, TZMP1, SMCO2, SMOC1, CYP3A5, FOXL2NB, SOCS5, PPP4R3B, COX7A2L, SLC25A22, TTC23

Decreased expression (88):
CNBD1, IGFBP5, TRIM68, SCUBE2, IL17RB, PPIL6, CSPG4, SPRR2F, CYP4Z1, ADAM20, GNAT2, ZNF575, DENND6B, PRDM16, GRIN2C, CFAP74, RNASE4, BBS5, TMEM150B, ILDR2, ALAS2, MLIP, NPIPB15, PRH2, NGF,
ODAPH, BMX, CXCR2, RNF112, RAB3A, TRHDE, MBD6, APIP, BOP1, D2HGDH, ATP6AP1, IPCEF1, MAFF, BCL2L10, LAT, MMAA, TTYH3, PLAAT5, CFAP43, EPC2, TTC14, CDC6, DLL1, GPR87, MTRES1,
GNPAT, PRICKLE2, GPR108, RNF169, INAFM1, ZBTB12, FER, PPP2CB, ZNF680, GPALPP1, INPP5K, MACF1, HDAC7, NCOA1, MTHFR, LIPG, FAM171A2, ABHD11, NFS1, SLC9A5, ZNF90, FAM120C, LIMS1, UFM1, CC2D1B,
NFIB, EPHB1, TGFB1, POGLUT2, ZNF85, IPO8, PNRC2, DGCR6L, JAM2, MRPL2, TRIM59, TLN2, TYW2
